Organism: Homo sapiens
Source: Enrichr library LINCS L1000 Chem Pert
Set type: genes differentially expressed after treatment with a drug or compound
Resource: https://clue.io/

Up-regulated or higher (102):
APRT, NCOA3, ACTB, ALDH7A1, DDIT4, CEP135, PPP2R5A, LINC01587, CACTIN, CASP6, ZNF83, THAP12, MAP2K2, C1QTNF3, ACTG1, KRT4, NCR3, TCF12, CEP68, CLCN4, EFR3B, LILRB3, ELAVL2, DHRS2, TAF4,
JPT2, ITPR1, WASHC4, MAT2A, HDAC6, MTMR7, GYPA, ZNF862, CTC1, ZC3H7B, NFKBIA, ATP2B3, DDB2, ARF4, NUP93, ECEL1, LYRM1, IFNA14, CACNB2, CLCNKB, GPER1, CD4, C2orf68, SHTN1, CNOT8,
C2orf72, GOLGA1, DIPK2B, PLAAT2, CEBPE, PKP3, ZNF821, CCDC91, ASAP3, STIMATE, ENC1, C6orf62, BABAM2, ZNF451, CEP63, AMACR, CRLF1, ANXA11, HHLA1, TERF2IP, FOSL2, FBXO24, RAB3GAP2, CA4, ASB4,
CACNG4, DCAF17, AGR2, AICDA, CPOX, ETV2, B4GALT1, NOSIP, CD40, DNAH3, ADO, SUGCT, CDK10, NPM1, ATN1, FERMT2, TUBB6, CHAT, HRH3, AFM, BPESC1, ARID1A, COL2A1, FBXL6, NBR1,
BUB1, BCAT2

Down-regulated or lower (99):
- ACAA1 (acetyl-CoA acyltransferase 1)
- ACKR2 (atypical chemokine receptor 2)
- ADCY2 (adenylate cyclase 2)
- ALDH18A1 (aldehyde dehydrogenase 18 family member A1)
- ANK1 (ankyrin 1)
- AQP1 (aquaporin 1 (Colton blood group))
- ARHGAP32 (Rho GTPase activating protein 32)
- ASAP2 (ArfGAP with SH3 domain, ankyrin repeat and PH domain 2)
- ATP6V1D (ATPase H+ transporting V1 subunit D)
- ATXN10 (ataxin 10)
- ATXN2L (ataxin 2 like)
- AURKA (aurora kinase A)
- CACNA1I (calcium voltage-gated channel subunit alpha1 I)
- CARD10 (caspase recruitment domain family member 10)
- CASKIN2 (CASK interacting protein 2)
- CASP3 (caspase 3)
- CCDC15 (coiled-coil domain containing 15)
- CCL5 (C-C motif chemokine ligand 5)
- CCND2 (cyclin D2)
- CD81 (CD81 molecule)
- CDHR1 (cadherin related family member 1)
- CDK7 (cyclin dependent kinase 7)
- CDK9 (cyclin dependent kinase 9)
- CHL1 (cell adhesion molecule L1 like)
- CIB2 (calcium and integrin binding family member 2)
- CLN3 (CLN3 lysosomal/endosomal transmembrane protein, battenin)
- CLN8 (CLN8 transmembrane ER and ERGIC protein)
- COBLL1 (cordon-bleu WH2 repeat protein like 1)
- CORIN (corin, serine peptidase)
- DAXX (death domain associated protein)
- DBH (dopamine beta-hydroxylase)
- DCAF11 (DDB1 and CUL4 associated factor 11)
- DHCR24 (24-dehydrocholesterol reductase)
- DPF2 (double PHD fingers 2)
- EHMT1 (euchromatic histone lysine methyltransferase 1)
- EIF3M (eukaryotic translation initiation factor 3 subunit M)
- ELOC (elongin C)
- EP300 (EP300 lysine acetyltransferase)
- ERG (ETS transcription factor ERG)
- EXTL3 (exostosin like glycosyltransferase 3)
- EYA2 (EYA transcriptional coactivator and phosphatase 2)
- FBXO11 (F-box protein 11)
- FBXO9 (F-box protein 9)
- FGFR2 (fibroblast growth factor receptor 2)
- GABRR2 (gamma-aminobutyric acid type A receptor subunit rho2)
- GART (phosphoribosylglycinamide formyltransferase, phosphoribosylglycinamide synthetase, phosphoribosylaminoimidazole synthetase)
- GBA3 (glucosylceramidase beta 3 (gene/pseudogene))
- GBP1 (guanylate binding protein 1)
- GNPDA1 (glucosamine-6-phosphate deaminase 1)
- GORASP2 (golgi reassembly stacking protein 2)
- GRAMD4 (GRAM domain containing 4)
- GTF2I (general transcription factor IIi)
- GZMM (granzyme M)
- HAND2 (heart and neural crest derivatives expressed 2)
- HIF1AN (hypoxia inducible factor 1 subunit alpha inhibitor)
- HINT1 (histidine triad nucleotide binding protein 1)
- IDH2 (isocitrate dehydrogenase (NADP(+)) 2)
- IL17RC (interleukin 17 receptor C)
- IL6ST (interleukin 6 cytokine family signal transducer)
- IPO13 (importin 13)
- IPO7 (importin 7)
- ITCH (itchy E3 ubiquitin protein ligase)
- KAT8 (lysine acetyltransferase 8)
- KBTBD11 (kelch repeat and BTB domain containing 11)
- KCNA6 (potassium voltage-gated channel subfamily A member 6)
- KCND2 (potassium voltage-gated channel subfamily D member 2)
- KCND3 (potassium voltage-gated channel subfamily D member 3)
- KIF14 (kinesin family member 14)
- LAMB4 (laminin subunit beta 4)
- MLN (motilin)
- MLX (MAX dimerization protein MLX)
- MTCL1 (microtubule crosslinking factor 1)
- MYO10 (myosin X)
- NRAS (NRAS proto-oncogene, GTPase)
- NUSAP1 (nucleolar and spindle associated protein 1)
- OPRM1 (opioid receptor mu 1)
- PPP1R14B (protein phosphatase 1 regulatory inhibitor subunit 14B)
- PTK2B (protein tyrosine kinase 2 beta)
- RAI14 (retinoic acid induced 14)
- REEP4 (receptor accessory protein 4)
- RELB (RELB proto-oncogene, NF-kB subunit)
- RGS10 (regulator of G protein signaling 10)
- SLC26A1 (solute carrier family 26 member 1)
- SLF2 (SMC5/6 complex localization factor 2)
- SMNDC1 (survival motor neuron domain containing 1)
- TIMM9 (translocase of inner mitochondrial membrane 9)
- TMT1A (thiol methyltransferase 1A)
- UBE3C (ubiquitin protein ligase E3C)
- XBP1 (X-box binding protein 1)
- ZNF783 (zinc finger protein 783)
- ZNF787 (zinc finger protein 787)
- ZNF79 (zinc finger protein 79)
- ZNHIT2 (zinc finger HIT-type containing 2)
- ZNHIT3 (zinc finger HIT-type containing 3)
- ZNHIT6 (zinc finger HIT-type containing 6)
- ZSCAN12 (zinc finger and SCAN domain containing 12)
- ZSCAN16 (zinc finger and SCAN domain containing 16)
- ZYX (zyxin)
- ZZEF1 (zinc finger ZZ-type and EF-hand domain containing 1)

Set: CPC009 A549 6H-BRD-K03829970-10.0
